# trichostatin A-5594

Organism: Homo sapiens
Source: Harmonizome dataset CMAP Signatures of Differentially Expressed Genes for Small Molecules
Set type: small molecule perturbation
Association: gene-small molecule associations by differential expression of gene following small molecule perturbation
Measurement: gene expression by microarray

Increased expression (97):
- TUFT1 (tuftelin 1)
- ZDHHC11 (zDHHC palmitoyltransferase 11)
- LIMA1 (LIM domain and actin binding 1)
- STON1 (stonin 1)
- MAK (male germ cell associated kinase)
- EPOR (erythropoietin receptor)
- IFIT1 (interferon induced protein with tetratricopeptide repeats 1)
- NME5 (NME/NM23 family member 5)
- GLDC (glycine decarboxylase)
- BIRC3 (baculoviral IAP repeat containing 3)
- SIRT4 (sirtuin 4)
- STK17A (serine/threonine kinase 17a)
- ZNF204P (zinc finger protein 204, pseudogene)
- CA5B (carbonic anhydrase 5B)
- GTF2B (general transcription factor IIB)
- FYN (FYN proto-oncogene, Src family tyrosine kinase)
- FKBP1B (FKBP prolyl isomerase 1B)
- CSRP2 (cysteine and glycine rich protein 2)
- RPL3L (ribosomal protein L3 like)
- GFPT2 (glutamine--fructose-6-phosphate transaminase 2)
- RADX (RPA1 related single stranded DNA binding protein, X-linked)
- RAB3B (RAB3B, member RAS oncogene family)
- PDE4DIP (phosphodiesterase 4D interacting protein)
- NPC1 (NPC intracellular cholesterol transporter 1)
- HSPA2 (heat shock protein family A (Hsp70) member 2)
- CCNA1 (cyclin A1)
- KIF21B (kinesin family member 21B)
- SLC30A3 (solute carrier family 30 member 3)
- GEM (GTP binding protein overexpressed in skeletal muscle)
- CDKN2D (cyclin dependent kinase inhibitor 2D)
- WIPI1 (WD repeat domain, phosphoinositide interacting 1)
- TRIM2 (tripartite motif containing 2)
- PARP16 (poly(ADP-ribose) polymerase family member 16)
- SH3GL3 (SH3 domain containing GRB2 like 3, endophilin A3)
- ST3GAL5 (ST3 beta-galactoside alpha-2,3-sialyltransferase 5)
- TBXA2R (thromboxane A2 receptor)
- HEY1 (hes related family bHLH transcription factor with YRPW motif 1)
- DHRS2 (dehydrogenase/reductase 2)
- ZBTB18 (zinc finger and BTB domain containing 18)
- CYP4F2 (cytochrome P450 family 4 subfamily F member 2)
- ANGPTL4 (angiopoietin like 4)
- CRISPLD2 (cysteine rich secretory protein LCCL domain containing 2)
- EFNB3 (ephrin B3)
- NEAT1 (nuclear paraspeckle assembly transcript 1)
- IFI6 (interferon alpha inducible protein 6)
- GRK5 (G protein-coupled receptor kinase 5)
- NXN (nucleoredoxin)
- DNAI7 (dynein axonemal intermediate chain 7)
- SERPINB5 (serpin family B member 5)
- AHNAK2 (AHNAK nucleoprotein 2)
- ZNF10 (zinc finger protein 10)
- CXADR (CXADR cell adhesion molecule)
- ALDOC (aldolase, fructose-bisphosphate C)
- FADS3 (fatty acid desaturase 3)
- MAPRE2 (microtubule associated protein RP/EB family member 2)
- TXNIP (thioredoxin interacting protein)
- SERPINI1 (serpin family I member 1)
- WDR47 (WD repeat domain 47)
- DYRK3 (dual specificity tyrosine phosphorylation regulated kinase 3)
- CLGN (calmegin)
- NAP1L3 (nucleosome assembly protein 1 like 3)
- RGL1 (ral guanine nucleotide dissociation stimulator like 1)
- ARMCX2 (armadillo repeat containing X-linked 2)
- GLRX (glutaredoxin)
- MMD (monocyte to macrophage differentiation associated)
- HSD17B11 (hydroxysteroid 17-beta dehydrogenase 11)
- CYP46A1 (cytochrome P450 family 46 subfamily A member 1)
- RND1 (Rho family GTPase 1)
- BAIAP3 (BAI1 associated protein 3)
- TENT5C (terminal nucleotidyltransferase 5C)
- GRAMD1C (GRAM domain containing 1C)
- FSCN1 (fascin actin-bundling protein 1)
- SLC17A7 (solute carrier family 17 member 7)
- RUNDC3B (RUN domain containing 3B)
- DNAJC12 (DnaJ heat shock protein family (Hsp40) member C12)
- ENPP2 (ectonucleotide pyrophosphatase/phosphodiesterase 2)
- CYLD (CYLD lysine 63 deubiquitinase)
- ZCCHC24 (zinc finger CCHC-type containing 24)
- RGS2 (regulator of G protein signaling 2)
- SERPINB9 (serpin family B member 9)
- DPYSL4 (dihydropyrimidinase like 4)
- SELENOP (selenoprotein P)
- TIMP3 (TIMP metallopeptidase inhibitor 3)
- SOAT1 (sterol O-acyltransferase 1)
- PMEL (premelanosome protein)
- THEMIS2 (thymocyte selection associated family member 2)
- SAT1 (spermidine/spermine N1-acetyltransferase 1)
- PIK3CD (phosphatidylinositol-4,5-bisphosphate 3-kinase catalytic subunit delta)
- SORBS1 (sorbin and SH3 domain containing 1)
- STXBP1 (syntaxin binding protein 1)
- SYT11 (synaptotagmin 11)
- HOXA1 (homeobox A1)
- PCDH9 (protocadherin 9)
- PADI3 (peptidyl arginine deiminase 3)
- PRPH (peripherin)
- ACSBG1 (acyl-CoA synthetase bubblegum family member 1)
- ELOVL4 (ELOVL fatty acid elongase 4)

Decreased expression (100):
ACKR3, ADNP, ALOX12P2, AP5S1, ARHGEF16, BANP, BATF, BCAR3, BRINP3, CALHM2, CASD1, CBFA2T3, CCND1, CHST15, COIL, CTCF, CXCL12, DHX35, DKK1, EFNA1, EGR3, ELF4, ERMAP, ESRP2, EVPL,
FAM30A, FERMT1, FJX1, FOXA1, FOXC1, GATA3, GMEB1, GPR87, GTF2IRD1, HIRIP3, HOXA4, HOXC11, INHBB, IRS1, IRX5, ITPKB, KEAP1, KLF3, LRFN4, LRP8, LY6G5C, MACROH2A2, MEPCE, METTL8, MSL1,
MYC, NFIC, NR2F2, NRIP1, NSD1, P2RY6, PCNT, PDGFA, PHLDA3, POGK, PPAN, PPRC1, PRR15L, PTPN9, PUS1, RASGRP1, RBM23, SEMA4C, SETD1B, SFMBT1, SLC6A14, SMAD7, SMG9, SNHG20, SNUPN,
SREK1, SRSF4, STC2, TGIF1, TLCD3A, TMEM268, TOE1, TRIB3, TRIM16, TRIM8, TSKU, UBTF, USP21, WDR74, XBP1, YJU2, ZC3H4, ZHX2, ZIC1, ZMIZ1, ZNF282, ZNF573, ZNF692, ZNF787, ZNHIT2
